LJP007 HEPG2 24H-GDC-0068-10
Homo sapiens, Enrichr library LINCS L1000 Chem Pert

Set type: genes differentially expressed after treatment with a drug or compound
Resource: https://clue.io/

Up-regulated or higher (42):
- ZBTB20 (zinc finger and BTB domain containing 20)
- GPX2 (glutathione peroxidase 2)
- FXYD2 (FXYD domain containing ion transport regulator 2)
- GRB14 (growth factor receptor bound protein 14)
- SLC39A6 (solute carrier family 39 member 6)
- CLIC5 (CLIC family member 5)
- ME1 (malic enzyme 1)
- PROM1 (prominin 1)
- TUSC3 (tumor suppressor candidate 3)
- DUSP6 (dual specificity phosphatase 6)
- RNF144A (ring finger protein 144A)
- ACBD3 (acyl-CoA binding domain containing 3)
- MYLK (myosin light chain kinase)
- PAPSS2 (3'-phosphoadenosine 5'-phosphosulfate synthase 2)
- SCUBE2 (signal peptide, CUB domain and EGF like domain containing 2)
- RAB40B (RAB40B, member RAS oncogene family)
- WT1 (WT1 transcription factor)
- CLDN3 (claudin 3)
- GSTA4 (glutathione S-transferase alpha 4)
- CXCL14 (C-X-C motif chemokine ligand 14)
- NEFH (neurofilament heavy chain)
- HDGFL3 (HDGF like 3)
- MMP7 (matrix metallopeptidase 7)
- UGDH (UDP-glucose 6-dehydrogenase)
- SFRP4 (secreted frizzled related protein 4)
- LCN2 (lipocalin 2)
- TSPAN8 (tetraspanin 8)
- CYBA (cytochrome b-245 alpha chain)
- AGTR1 (angiotensin II receptor type 1)
- COMP (cartilage oligomeric matrix protein)
- IGFBP4 (insulin like growth factor binding protein 4)
- DNAJC12 (DnaJ heat shock protein family (Hsp40) member C12)
- CXCL5 (C-X-C motif chemokine ligand 5)
- TFF1 (trefoil factor 1)
- TM4SF1 (transmembrane 4 L six family member 1)
- DAB2 (DAB adaptor protein 2)
- APOD (apolipoprotein D)
- ERBB3 (erb-b2 receptor tyrosine kinase 3)
- CEACAM6 (CEA cell adhesion molecule 6)
- LEF1 (lymphoid enhancer binding factor 1)
- NFATC3 (nuclear factor of activated T cells 3)
- HSD17B11 (hydroxysteroid 17-beta dehydrogenase 11)

Down-regulated or lower (24):
- BZW2 (basic leucine zipper and W2 domains 2)
- CLU (clusterin)
- CYP4B1 (cytochrome P450 family 4 subfamily B member 1)
- DDIT4 (DNA damage inducible transcript 4)
- DNAJA1 (DnaJ heat shock protein family (Hsp40) member A1)
- DRC9 (dynein regulatory complex subunit 9)
- EFEMP1 (EGF-like fibulin extracellular matrix protein 1)
- EIF5 (eukaryotic translation initiation factor 5)
- GBP1 (guanylate binding protein 1)
- GRWD1 (glutamate rich WD repeat containing 1)
- HES1 (hes family bHLH transcription factor 1)
- HSPD1 (heat shock protein family D (Hsp60) member 1)
- IL13RA2 (interleukin 13 receptor subunit alpha 2)
- LMO4 (LIM domain only 4)
- LRIG1 (leucine rich repeats and immunoglobulin like domains 1)
- MAGEA12 (MAGE family member A12)
- MAGEA3 (MAGE family member A3)
- MAGEA6 (MAGE family member A6)
- MYOF (myoferlin)
- PLK2 (polo like kinase 2)
- SERPINE1 (serpin family E member 1)
- SPARC (secreted protein acidic and cysteine rich)
- TUBB4B (tubulin beta 4B class IVb)
- VCAN (versican)
